CPC016 ASC 24H-strophantine octahydrate-10.0
Homo sapiens, Enrichr library LINCS L1000 Chem Pert

Set type: genes differentially expressed after treatment with a drug or compound
Resource: https://clue.io/

Up-regulated or higher (113):
A4GALT, ABHD2, ACVRL1, ADRA1A, ADSS2, AHNAK, ANKRD36BP2, ANP32A, AOC1, APOO, AQP1, ARHGAP26, ARHGAP28, ARRB2, ASXL2, ATP1A1, ATP2A3, ATP4B, ATP5F1D, ATP6V0A2, ATXN10, BAG4, BAMBI, BBX, BCL7C,
BRCA2, BRD3OS, BTN2A2, C1orf116, CACNA1D, CAPZB, CCL25, CCND2, CD6, CD93, CDK4, CDKN2A, CEP104, CHTOP, CLDN7, COA1, CSNK1A1, CTBP1, CUL9, CYB561, CYP46A1, DCAF11, DDB1, DIPK2B, DNAAF2,
DPM2, DSTNP2, DTNA, DUSP3, DYRK1B, EED, EIF4EBP1, ELAC2, ELF5, ERBB3, FAM174C, FAM234B, FBLN1, FBXO9, FBXW10B, FGA, FOXF1, FSCN1, FXYD3, GREM2, GYS1, H2BC4, HEATR1, HNF4G, HOXA11,
HTATSF1, IFNA2, IFT22, IL16, ITCH, KAT6A, KIF5C, KLHDC8A, KLHL26, KLHL35, LSM14A, MAGEB2, MAGED2, MBNL1, MYL9, MYO1F, NALF2, NPAS2, NR0B1, NR0B2, NRL, NUP93, P4HTM, PGM5, PNP,
PSIP1, PTK2B, PTPN6, RAD50, RBMS1, SGCB, SMC1A, STUB1, TAF1A, TRMT5, VAT1, WASHC3, ZKSCAN5

Down-regulated or lower (167):
NR4A3, CLU, ZNHIT3, PDE4DIP, MVB12B, POU3F2, TOP2A, DICER1, AFM, DCAF6, P2RY13, RNMT, GABPB1-IT1, DLGAP4, CREM, ARHGAP33, IDH1, GART, CYLD, BCLAF1, HMOX2, ATF5, ZSCAN16, STXBP2, CCR9,
ATP2A3, VEGFB, ZNF783, DBP, H2BC8, GMDS, KCNJ13, P2RY2, NCK2, DTX2, ZPBP, IL22RA1, CANT1, AP5Z1, ZZEF1, FIS1, KIAA0509, CYP2A7P1, JMJD7, CLASP2, CENPC, PRRC2A, WIPI1, GJB3, EMP1,
SRC, KRT31, NRTN, PRDM14, PPFIBP2, TMEM258, CRYGB, AVIL, CRYGC, CDKL3, IPPK, COX5A, CDC14B, ZYX, PCDH1, TCP11L1, ALG6, COCH, CCDC144A, CSF2RA, LAMC3, TM9SF1, EPS15L1, CTBP2, PECR,
IFT122, KLHL27, CD4, CLEC7A, ZNHIT2, IL1R1, ABL1, ID4, EHMT1, AJAP1, RASGRP2, CORO1A, CDY1, CREB1, CALM3, ZNF787, EDN3, PCLAF, ACHE, ASF1A, DCC, SPP1, ADH5, FAM53B, TFPI,
KCNH6, GDF11, CNGB1, IL17RC, EMC8, DMAC2L, IGFBP1, DIAPH1, EIF5A, GJB5, GHR, ASCL1, FZD9, ZSCAN12, MISP, COL4A1, GRN, RERGL, PAK4, HBB, IGF2R, ANAPC5, RADX, ATRAID, UFM1,
EIF3M, POLD4, DNAJC22, GNG5, CYP2E1, PYCR3, CRYGA, IFRD2, GALE, OXSM, PTGDR, CAPN9, POU4F2, KIT, BHLHE40, ZNF79, DNAJC6, NUP133, ADAM20, COPZ2, DIO3, CEBPD, EML3, MOG, ZNHIT6,
CEP43, CXCR6, PLA2G2E, CEBPA, CYP2W1, ASAP3, HLA-DRB6, GJA4, ACKR1, CCL5, PLS1, ATP2B2, NAV2, MBNL2, CETN3, TCAF1, CLDN18
